Gene list: CRCGN015_MCF10A_48H:O22
Species: Homo sapiens
Database: Harmonizome dataset Carcinogenome Chemical Perturbation Carcinogenicity Signatures
Description: acetamide 105.01 um perturbation at 48 h in MCF10A (Carcinogenome)
Set type: small molecule perturbation
Association: gene-small molecule perturbation associations by differential expression of gene following small molecule perturbation
Measurement: gene expression by L1000 assay

Increased expression (16):
- ELAC2 (elaC ribonuclease Z 2)
- PEX11A (peroxisomal biogenesis factor 11 alpha)
- KEAP1 (kelch like ECH associated protein 1)
- DAPL1 (death associated protein like 1)
- BMP4 (bone morphogenetic protein 4)
- MOK (MOK protein kinase)
- CCDC92 (coiled-coil domain containing 92)
- MRPS22 (mitochondrial ribosomal protein S22)
- CD320 (CD320 molecule)
- IPO13 (importin 13)
- SKIC2 (SKI2 subunit of superkiller complex)
- TMEM109 (transmembrane protein 109)
- POLE (DNA polymerase epsilon, catalytic subunit)
- SLC75A1 (solute carrier family 75 member 1)
- TIMM17B (translocase of inner mitochondrial membrane 17B)
- GMPS (guanosine monophosphate synthase)

Decreased expression (16):
TM9SF3 HACD3 HERPUD1 RALB FRS2 MAP3K2 GNA13 CLIC4 ABHD17B AFF4 MAPK1 LAX1 UBXN4 CREB1 NT5DC2 MCL1
